Gene list: CRCGN016_MCF10A.TP53.M_24H:H02
Species: Homo sapiens
Database: Harmonizome dataset Carcinogenome Chemical Perturbation Carcinogenicity Signatures
Description: 1-[2,2-dichloro-1-(4-ethylphenyl)ethyl]-4-ethylbenzene 34.16 um perturbation at 24 h in MCF10A.TP53.M (Carcinogenome)
Set type: small molecule perturbation
Association: gene-small molecule perturbation associations by differential expression of gene following small molecule perturbation
Measurement: gene expression by L1000 assay

Increased expression (12):
- ADGRE5 (adhesion G protein-coupled receptor E5)
- PPP1R13B (protein phosphatase 1 regulatory subunit 13B)
- ABHD6 (abhydrolase domain containing 6, acylglycerol lipase)
- ACAA1 (acetyl-CoA acyltransferase 1)
- FGFR4 (fibroblast growth factor receptor 4)
- SIRT3 (sirtuin 3)
- RIC8A (RIC8 guanine nucleotide exchange factor A)
- HBA1 (hemoglobin subunit alpha 1)
- DEAF1 (DEAF1 transcription factor)
- SLC25A13 (solute carrier family 25 member 13)
- CCNA1 (cyclin A1)
- FXYD2 (FXYD domain containing ion transport regulator 2)

Decreased expression (13):
TUBB6, BAG3, ADI1, MRPS16, XPNPEP1, THAP11, HEATR1, BASP1, CHORDC1, HMGCS1, IGFBP7, NOSIP, ANXA2
